Genes Up-Regulated In Genes Changed In HDACi 106 Treated Vs Untreated Healthy Donor Blood Cells GSE30933
Mus musculus, Enrichr library HDSigDB Mouse 2021

Study: GSE30933
Set type: gene signatures collected for Huntington's disease research
Resource: https://www.hdinhd.org/

Genes (1586):
Aasdh, Abca7, Abcg1, Abhd18, Abhd8, Ablim1, Abraxas1, Abtb1, Acap2, Ackr2, Acp1, Acp6, Actrt3, Acvr1, Acyp1, Adam28, Adamts4, Adamts6, Adamtsl5, Adarb1, Adcy4, Add3, Adgra2, Adgrl1, Adipor2,
Adm2, Adnp2, Ado, Adprm, Adrb2, Aff4, Ago2, Agrn, Agtpbp1, Ahr, Ak1, Akap13, Akap17b, Akap7, Akap8l, Akirin1, Aldoc, Amd1, Amfr, Amn1, Amot, Amz2, Anapc16, Ang6, Ank3,
Ankdd1a, Ankhd1, Ankmy2, Ankrd17, Ankrd26, Ankrd55, Ankrd6, Ankzf1, Anxa1, Anxa11, Ap2b1, Ap3m2, Ap3s1, Ap4b1, Apaf1, Apba2, Apbb3, Aplp2, Apold1, Aqp3, Arap2, Arap3, Arfgef1, Arg2, Arglu1,
Arhgap12, Arhgap32, Arhgef10, Arhgef12, Arhgef7, Arid2, Arid4a, Arid4b, Arih2, Arl14ep, Arl3, Arl4a, Arl6ip6, Armcx2, Armcx3, Arrdc2, Asap3, Asb6, Ascc1, Asf1a, Asgr1, Asns, Asnsd1, Asprv1, Atg5,
Atl1, Atl2, Atp11b, Atp1b2, Atp23, Atp2b4, Atp6v0a1, Atp6v0e2, Atp6v1e2, Atp7b, Atp8b2, Atrx, Atxn1, Atxn3, Avil, Avpi1, Axin2, B4galnt4, B4galt4, B4gat1, Bach2, Bag3, Baiap2l1, Bambi, Bcl11b,
Bcl6, Bcl9, Bcor, Bet1l, Bex3, Bicdl1, Birc2, Birc3, Bivm, Bloc1s4, Bmerb1, Bnip3l, Bnipl, Borcs6, Bpgm, Brd2, Brd4, Brk1, Brms1l, Brsk2, Brwd1, Bspry, Btg2, Cab39, Cachd1,
Cadm1, Cadm4, Calm2, Calm3, Caly, Camk2g, Camk2n1, Camk4, Camsap1, Camsap2, Camta1, Capn5, Capn7, Caprin2, Card10, Card19, Casc3, Casp2, Casp8, Casp8ap2, Casz1, Cavin1, Cavin2, Cbr3, Cbx2,
Cbx4, Cbx7, Ccdc112, Ccdc28a, Ccdc66, Ccdc92, Ccl20, Ccm2, Ccm2l, Ccna1, Ccnb1ip1, Ccnc, Ccnd2, Ccr4, Ccr9, Ccser2, Cd2ap, Cd44, Cd46, Cd5, Cd53, Cd55, Cd69, Cd82, Cd86,
Cd96, Cdc14a, Cdc14b, Cdc37l1, Cdc42ep3, Cdc42ep4, Cdc42ep5, Cdc42se1, Cdc42se2, Cdc50b, Cdc7, Cdca7l, Cdh23, Cdk11b, Cdk2, Cdk9, Cdkl3, Cdkn1b, Cdkn1c, Cdkn2aip, Cdkn2c, Cdkn2d, Cdr2, Cds1, Cebpz,
Celf2, Cemip2, Cep68, Cep70, Cep85, Cep85l, Cep95, Cerk, Cggbp1, Cgn, Cgrrf1, Chchd7, Chd7, Chd9, Chgb, Chmp1b, Chmp7, Chst7, Chtf8, Cib2, Ckap2, Ckb, Cklf, Clcn3, Cldn12,
Cldn7, Clec12a, Clec1b, Clec2f, Clec5a, Clic5, Clip3, Clk1, Cln5, Clstn3, Clybl, Cmtm4, Cmtm8, Cnfn, Cnga1, Cnn2, Cnn3, Cnot2, Cnot7, Cnst, Cntnap1, Coa5, Cog3, Cog6, Col18a1,
Col1a1, Col9a2, Commd6, Coq10a, Coq3, Coro6, Cox19, Cox20, Cpd, Cpeb1, Cpeb3, Cpt1b, Cpt1c, Cr2, Crbn, Creb1, Crebrf, Crebzf, Crip2, Crispld2, Crlf3, Crocc, Cry1, Cry2, Crygs,
Cryzl1, Csnk1a1, Csnk1e, Csnk1g3, Csrnp1, Ctif, Ctnnal1, Ctnnb1, Ctsf, Cubn, Cutc, Cxadr, Cxcl5, Cxcr4, Cxcr5, Cxcr6, Cxxc4, Cyb5r1, Cyfip2, Cyp1a1, Cyp1a2, Cyp1b1, Cyp2r1, Cyp2u1, Cyth1,
Dact3, Daglb, Dbn1, Dbndd1, Dbr1, Dbt, Dcaf6, Dcakd, Dclre1a, Dcph1, Dctn6, Dcun1d1, Dcxr, Ddah2, Ddit4, Ddx17, Ddx3x, Ddx3y, Ddx46, Ddx50, Dek, Dennd2c, Depdc7, Depp1, Dexi,
Dgkd, Dguok, Dhdh, Dhrs1, Dhrs13, Dhx40, Dido1, Dixdc1, Dkk3, Dlk2, Dll1, Dll3, Dnajb1, Dnajb2, Dnajc30, Dnhd1, Dnm1, Dock3, Dock9, Dok4, Dph5, Dpysl3, Dpysl4, Dstyk, Dusp1,
Dusp14, Dusp16, Dusp2, Dusp6, Dusp8, Dynll2, Dynlt3, Dyrk2, Dyrk3, Eapp, Ecrg4, Eef1a2, Eef1d, Efhd1, Efna1, Efna4, Efnb2, Egr1, Egr2, Ehd1, Eid2, Eif2a, Eif4a2, Eif4g3, Elapor1,
Elapor2, Elf1, Elf2, Elfn2, Elmo2, Elovl3, Elovl4, Elovl5, Eml4, Eno2, Enpp4, Enpp5, Entpd4, Epb41, Epb41l5, Epg5, Epha1, Ephb6, Ephx2, Epm2aip1, Eps8, Erbb3, Ereg, Ern1, Erp27,
Errfi1, Espn, Etfb, Ets1, Ets2, Etv3, Eva1c, Evl, Extl2, Ezr, F12, F2rl1, F5, Fads3, Faf1, Fam107b, Fam117b, Fam120b, Fam131a, Fam13a, Fam13b, Fam168b, Fam181b, Fam184a, Fam216a,
Fam234b, Fam241b, Fam43a, Fam50a, Fam53c, Fam8a1, Fan1, Fance, Fbln2, Fbln5, Fbxl14, Fbxl15, Fbxl16, Fbxl5, Fbxo2, Fbxo3, Fbxo32, Fbxo34, Fbxo9, Fcgr2b, Fcrlb, Fer, Fermt2, Fez1, Fgd3,
Fgf11, Fgf9, Fhl1, Fignl1, Filip1l, Fli1, Flnb, Flot1, Flt4, Flywch1, Fnbp1l, Fnbp4, Fos, Foxa3, Foxc1, Foxd1, Foxd2, Foxj3, Foxo1, Foxo3, Foxo4, Fpr-rs7, Fpr1, Fpr3, Frat1,
Frat2, Frmd6, Frmd8, Fsd1, Fxyd1, Fxyd2, Fxyd7, Fyco1, Fyn, Fyttd1, Fzd3, G3bp2, Gabbr1, Gadd45a, Gadd45b, Gal3st4, Galr2, Gamt, Garre1, Gatad2b, Gcat, Gchfr, Gdpd3, Gdpd5, Gfi1,
Gfpt2, Ggps1, Gid8, Git2, Gk5, Glce, Glipr2, Glo1, Gls, Gls2, Gmcl1, Gna11, Gna13, Gnb5, Gne, Gng11, Gng2, Gng7, Gng8, Gnl1, Gnpda2, Gp1bb, Gpat3, Gpc2, Gpc3,
Gpd1l, Gphn, Gpn2, Gpr160, Gpr171, Gpr18, Gpr65, Gprasp2, Gprasp3, Gprin3, Gpx3, Grap, Grin3b, Grk5, Grpel2, Gse1, Gspt2, Gstm2, Gsto2, Gtf2a1, Gtf2a1l, Gtf2b, Gtpbp3, Gzma, H2ac12,
H2ac13, H2ac19, H2ac20, H2ac22, H2ac23, H2ac4, H2aj, H2bc12, H2bc14, H2bc15, H2bc18, H2bc21, H2bc6, H3c13, Habp4, Hdac3, Hectd2, Hecw2, Helq, Herc1, Herc4, Herc6, Herpud2, Hes6, Hexim1,
Hif1a, Hip1r, Hltf, Hnrnpdl, Hnrnph1, Hook1, Hook2, Hoxb7, Hoxc4, Hpcal4, Hpd, Hps3, Hrk, Hsd17b6, Hsdl2, Hsf2, Hspa2, Htra1, Icam2, Icam4, Icos, Id2, Id3, Ier3, Ier5,
Ifnar2, Ifngr1, Ifrd1, Igip, Igsf3, Il16, Il18r1, Il18rap, Il19, Il1a, Il20, Il24, Il3ra, Il6st, Il7r, Ino80d, Insig1, Insig2, Iqcn, Irak2, Irf2bp2, Irf6, Irs2, Iscu, Ist1,
Isyna1, Itga1, Itga5, Itgb1, Itgb1bp1, Itgb1bp2, Itgb7, Itk, Itm2c, Itpr3, Ivns1abp, Izumo4, Jag2, Jak1, Jakmip3, Jaml, Jarid2, Jazf1, Jmjd1c, Josd1, Jsrp1, Jun, Jup, Kank3, Kat6a,
Kat8, Katnal1, Kbtbd11, Kbtbd3, Kcna3, Kcnh3, Kcns1, Kdelr3, Kdm5a, Khdc4, Khdrbs3, Kif1a, Kir3dl1, Kiss1r, Klc1, Klf10, Klf12, Klf2, Klf9, Klhdc1, Klhdc2, Klhl22, Klhl24, Klhl3, Klhl32,
Klrc1, Klrc2, Klrd1, Klrg1, Kmt2a, Kmt2c, Kmt2e, Kras, Krt18, Krt2, Krt73, L2hgdh, L3mbtl3, Lactb2, Lama5, Laptm4b, Lats2, Layn, Lbh, Lcor, Ldlrap1, Lef1, Leprotl1, Lilra5, Lims1,
Lmbr1l, Lmbrd1, Lnx2, Lpar6, Lpin1, Lratd2, Lrch3, Lrch4, Lrg1, Lrif1, Lrig1, Lrp11, Lrrc1, Lrrc20, Lrrc56, Lrrc8d, Lsmem1, Ltc4s, Ly9, Lypd3, Lyrm7, Lysmd2, Lyst, Lzts3, Madd,
Maged2, Magee1, Mageh1, Magt1, Malt1, Maml2, Mamld1, Mansc1, Maoa, Map3k2, Map3k6, Map3k7cl, Map3k8, Map4k2, Map4k4, Mapk3, Mapre2, Marchf6, Marchf7, Marcksl1, Mast1, Matk, Mbp, Mbtps1, Mcee,
Mcemp1, Mcm8, Mcub, Mdm4, Mecp2, Med29, Mef2d, Meis3, Mep1a, Mesp1, Metrn, Mettl18, Mettl9, Mex3b, Mfge8, Mfhas1, Mgarp, Mgp, Mkln1, Mknk2, Mllt10, Mllt11, Mmrn1, Mob3b, Morc3,
Morc4, Morf4l2, Mphosph8, Mpzl1, Mpzl2, Mrfap1, Mrgbp, Mrnip, Mrpl43, Mrps21, Mrps31, Mrps6, Msn, Msrb3, Mst1, Msx1, Mt3, Mtarc1, Mtmr11, Mtss1, Mturn, Mtus1, Mxd1, Mxd4, Mxi1,
Mxra7, Myadm, Myh10, Myh9, Mylip, Myo1d, Myom1, Myom2, Myt1, N4bp2, N4bp2l2, Nabp1, Nae1, Nampt, Napb, Nbr1, Ncapd2, Nck2, Nckap1, Nckipsd, Ncoa3, Ncoa7, Nde1, Ndfip1, Ndfip2,
Ndrg2, Ndrg3, Nectin3, Nedd4, Nedd4l, Nek1, Nell2, Neo1, Nfatc3, Nfe2, Nfia, Nfil3, Nfkbiz, Nfrkb, Nfx1, Nfya, Niban1, Nipa1, Nipal3, Nkd2, Nkiras1, Nktr, Nlgn2, Nlrp12, Nlrp3,
Nmb, Nmrk1, Nmt2, Nod2, Nol9, Nosip, Notch1, Npas1, Npas2, Npat, Nphp3, Nr1d2, Nr3c1, Nr3c2, Nrbp2, Nrcam, Nrgn, Nrip1, Nrip3, Nrm, Nrtn, Nrxn2, Nsmf, Nt5dc1, Ntn5,
Ntng2, Nuak2, Nudt10, Nudt21, Nufip2, Nxpe3, Ocel1, Odad3, Oga, Ogt, Olig1, Olig2, Olr1, Osbp, Otud5, Otulinl, Ovgp1, Oxnad1, P2ry10, P3h3, Pafah1b3, Pag1, Paip2, Pak1, Palld,
Pam, Panx2, Papln, Papss1, Paqr8, Pard6a, Pask, Patj, Paxbp1, Pcbd2, Pcbp2, Pcf11, Pcgf2, Pcmt1, Pcmtd1, Pcmtd2, Pcnp, Pcnx2, Pcsk1n, Pcsk5, Pcyox1, Pdcd4, Pdcd6ip, Pde3b, Pde4b,
Pde4d, Pde5a, Pde6d, Pde7a, Pdp1, Pds5b, Pdzd4, Peli1, Peli2, Pelo, Perp, Pf4, Pfkfb2, Pfkfb3, Pfkfb4, Pfn2, Pgap2, Pgbd1, Pgm2l1, Pgrmc2, Phax, Phf13, Phf20, Phf20l1, Phf3,
Phldb1, Phlpp2, Pias3, Pid1, Pigx, Pik3c2a, Pik3cb, Pik3ip1, Pik3r1, Pilrb2, Pip4k2b, Pip4p2, Pkia, Pkn3, Pknox1, Pla2g4b, Plaat3, Plac8, Plag1, Plcd1, Plcd3, Plcl2, Plek2, Plekha1, Plekha5,
Plekhb2, Plekhf1, Plekhh2, Plekhh3, Pllp, Pls1, Plxdc1, Pmch, Pmepa1, Pnisr, Pnma2, Pnp, Podxl2, Poglut2, Pold4, Polr2j, Polr3gl, Pomgnt2, Pou2f1, Pou4f1, Ppbp, Ppdpf, Ppfia3, Ppfibp1, Pphln1,
Ppil3, Ppip5k1, Ppm1b, Ppm1k, Ppm1n, Ppp1cb, Ppp1r13b, Ppp1r13l, Ppp1r16b, Ppp1r2, Ppp1r35, Ppp2r5c, Ppp3ca, Ppp3cb, Ppp3r1, Ppp4r3a, Ppp4r4, Ppp6r3, Praf2, Prdm1, Prdm8, Prkaa1, Prkab2, Prkag2, Prkca,
Prkcb, Prkd3, Prkra, Prkx, Pros1, Prpf6, Prph, Prpsap2, Prr14, Prr7, Prrt2, Prrt3, Prune1, Prxl2a, Psip1, Ptcd2, Ptch1, Pten, Ptger4, Ptgr1, Ptgs2, Pth2, Ptk2, Ptk2b, Ptp4a3,
Ptpn12, Ptpn22, Ptpra, Ptprc, Ptprk, Pttg1ip, Pura, Purb, Pus3, Pwwp3a, Pxylp1, Pygo2, Qpct, Qtman, Rab11fip5, Rab12, Rab22a, Rab24, Rab27a, Rab33a, Rab37, Rab3c, Rab3gap1, Rab3ip, Rabgef1,
Rad21, Radx, Rai2, Rala, Ralgps1, Ranbp6, Rap1a, Rap1gap, Rapgef1, Rapgef3, Rapgef6, Raph1, Rara, Rars2, Rasa2, Rasa3, Rasal1, Rassf1, Rassf5, Rassf7, Rbbp5, Rbfox2, Rbl1, Rbl2, Rbm17,
Rbm33, Rbm39, Rbms1, Rcbtb2, Rcn2, Rcn3, Rcor2, Rcor3, Reck, Reep5, Reep6, Rela, Rell2, Rem2, Retreg1, Rfc4, Rfesd, Rftn1, Rfx2, Rgs1, Rgs16, Rgs18, Rgs2, Rhoc, Ric8b,
Rictor, Rims3, Ring1, Rlf, Rln1, Rmi1, Rnase4, Rnd1, Rnf114, Rnf122, Rnf144a, Rnf149, Rnf157, Rnf167, Rnf19a, Rnf24, Rnf38, Rnf41, Rnft2, Robo3, Rpa1, Rpap2, Rpap3, Rpl13, Rpl37rt,
Rpl39l, Rpp25, Rps23, Rps6ka3, Rps6ka5, Rps6kb1, Rraga, Rras, Rsbn1, Rsbn1l, Rsrp1, Rtn2, Rtn3, Rundc3a, Rundc3b, Runx2, Runx3, Rwdd2a, Rxrb, Rybp, Ryk, S100a8, S1pr1, Samd1, Samd14,
Samd3, Samsn1, Sap18, Satb1, Sav1, Saxo6, Sbk1, Scand1, Scarf2, Scg3, Scnn1a, Sdccag8, Sdhaf3, Sdr39u1, Sec24b, Sec62, Secisbp2, Sel1l3, Selenom, Sema4d, Sema4f, Sephs2, Septin3, Septin4, Septin6,
Serinc3, Serinc5, Serp1, Serpinb2, Serpinb7, Serpinb9h, Serpine2, Serpini1, Sertad2, Sesn1, Setd2, Sf1, Sf3b1, Sfmbt2, Sfr1, Sfrp1, Sfxn1, Sgce, Sgip1, Sh2d1a, Sh3bgrl2, Sh3bp4, Sh3kbp1, Sh3yl1, Shisa2,
Shmt1, Siah3, Sik3, Sirpa, Sirt4, Sit1, Skap1, Skp1, Slain1, Slamf6, Slc11a1, Slc16a10, Slc16a11, Slc17a7, Slc1a1, Slc22a17, Slc25a23, Slc25a25, Slc25a29, Slc25a36, Slc25a37, Slc25a4, Slc26a6, Slc2a3, Slc30a7,
Slc35a1, Slc35e1, Slc38a1, Slc38a2, Slc39a6, Slc41a3, Slc44a1, Slc44a2, Slc4a8, Slc5a3, Slc72a1, Slc75a1, Slco3a1, Slco4c1, Slfn5, Smad3, Smad5, Smad7, Smagp, Smarcd3, Smarce1, Smdt1, Smg1, Smim14, Snai3,
Snap23, Snrk, Snrnp70, Snrpd3, Snrpn, Snx1, Socs3, Son, Sorl1, Sort1, Sos2, Sox12, Sox18, Sox4, Sox8, Sp100, Sp140, Sp4, Spata2l, Spats2, Spef2, Speg, Spg7, Spin1, Spink2,
Spon1, Spry1, Spsb3, Sptbn1, Srd5a1, Srgn, Srsf5, Srsf6, Srxn1, Ss18l1, Ss18l2, Ssh1, Sstr3, St3gal1, St6gal1, St8sia1, Stag3, Stap1, Stard10, Stat4, Stim2, Sting1, Stk17b, Stk26, Stk38,
Stmn1, Stmn3, Stpg1, Strada, Strbp, Stx16, Stx1a, Stx6, Stxbp3, Sucnr1, Sun1, Susd3, Susd4, Sv2a, Svil, Swt1, Syngr1, Synj2, Synm, Synrg, Syp, Syt11, Sytl2, Sytl3, Taf15,
Taf7, Taf9b, Tafa1, Tagap, Tank, Tardbp, Tasor, Tbc1d15, Tbc1d20, Tbc1d31, Tbl1x, Tbl1xr1, Tbpl1, Tcea2, Tcea3, Tceal3, Tceal5, Tceal8, Tceal9, Tcf7, Tcfl5, Tead2, Tent4b, Tent5c, Tesl2,
Tex14, Tgfa, Tgfbr2, Tgfbr3, Thap1, Thbs1, Them6, Themis, Tiam1, Timm22, Timp1, Tiparp, Tjp3, Tktl1, Tlcd3b, Tlcd5, Tle3, Tle4, Tm2d3, Tm4sf1, Tm7sf2, Tmcc2, Tmed10, Tmem106c, Tmem121,
Tmem123, Tmem145, Tmem14a, Tmem154, Tmem156, Tmem158, Tmem167b, Tmem169, Tmem25, Tmem41b, Tmem44, Tmem45b, Tmem52b, Tmem59l, Tmem70, Tmem71, Tmem74b, Tnf, Tnfaip3, Tnfaip6, Tnfaip8l1, Tnfrsf10b, Tnfrsf1b, Tnfsf4, Tnfsf9,
Tnik, Tnip3, Tnnt1, Tnrc6b, Tnrc6c, Tob1, Topors, Tpm1, Tpp2, Tpst1, Tra2a, Trappc2b, Trib2, Trim12a, Trim23, Trim27, Trim6, Trim69, Trim7, Trip10, Trnp1, Trpc1, Tsc22d1, Tsc22d2, Tsc22d3,
Tshz1, Tshz3, Tsnax, Tspan2, Tspan33, Tspan5, Tspan7, Tspan9, Tspyl1, Tspyl2, Ttc13, Ttc17, Ttc21a, Ttc3, Ttc39c, Tubb3, Tubb4a, Tubg2, Tuft1, Tulp4, Tut4, Uba3, Ubac2, Ubald2, Ube2b,
Ube2h, Ubl7, Ubqlnl, Ugcg, Uhmk1, Uimc1, Ulbp1, Unc45a, Upf3a, Upk1a, Usp32, Usp33, Usp34, Usp36, Usp47, Uspl1, Utp23, Vamp1, Vamp4, Vapa, Vcan, Vcl, Vcpkmt, Vezf1, Vezt,
Vhl, Vipr1, Vnn1, Vrk3, Wac, Wdcp, Wdr26, Wdr33, Wdr37, Wdr47, Wdr54, Wfs1, Wipi1, Wnk1, Wnt1, Wnt10b, Wnt5a, Wrnip1, Wtap, Xpc, Yaf2, Yap1, Ybx2, Ypel1, Ypel2,
Ypel3, Ypel4, Ypel5, Ythdc1, Yy1, Zbtb16, Zbtb20, Zbtb21, Zbtb25, Zc3h7a, Zc3hav1, Zcchc24, Zcchc7, Zdhhc11, Zdhhc13, Zdhhc19, Zdhhc9, Zfand1, Zfand6, Zfp14, Zfp2, Zfp36, Zfp36l1, Zfp82, Zfp90,
Zhx3, Zkscan1, Zmat3, Zmym2, Zmym5, Zp3, Zranb1, Zscan18, Zscan2, Zscan21, Zswim1
